# CPC006 PC3 24H-tgx-115-160.0

Organism: Homo sapiens
Source: Enrichr library LINCS L1000 Chem Pert
Set type: genes differentially expressed after treatment with a drug or compound
Resource: https://clue.io/

Up-regulated or higher (113):
PTGDR, CA4, DTNA, GZMH, KBTBD11, C5, DNMT3L, BBIP1, DST, POP4, AKR1C1, LMO4, EYA2, RAD50, EI24, ACO2, DNAJC6, PAIP1, HSPA1L, GUF1, MLEC, PRPH, GNAI2, CAV2, CAV1,
ASPN, EIF1AX, CAPN6, ALDH1L1, DBH, NVL, BHLHE40, BTF3P11, ABCF3, ELF5, BLCAP, RELB, CLEC1B, TP53, GRM4, RSU1, PNP, DUSP22, C1QA, BTN2A1, DPT, PPP3CB, GRIK1, GCLC, AFF1,
CDC14A, PPFIBP1, HAVCR1, RTN3, ATF4, SDHAF3, ETV2, TGM1, ASMT, CCNA2, JPT2, CHODL, INTS3, CAPN10, B9D2, MARS1, RANBP9, CCL5, ATP1B1, CLEC16A, CRTC1, ALDH4A1, CASKIN2, JAG2, NOS3,
CEP104, IDUA, ARID4B, CD4, IFI44L, LIMK1, DNAH3, ENTREP3, ATP8A1, ABR, BCAP29, MFNG, TAF1A, CASP10, LINC00472, CCND2, AP1S1, APOE, DYRK2, HDAC6, EXD3, ALDOA, ST6GAL1, CRY2, DYSF,
CEBPD, CCND1, PTBP2, NNT, GPR85, CHAC1, ANGEL2, APEX1, TCP11L1, BCL7C, GALNT10, CRYZ, COMMD4

Down-regulated or lower (66):
ASNS HMGCS1 TERF2IP GABRG2 COASY CSRP2 EED ASTN1 EDF1 KCNQ1 ARMCX6 CIAO3 GMIP ACTR5 CSRNP2 CDKL5 ANXA5 IKBKE DEGS1 JMJD6 GPX7 MSH6 SCRN1 NTRK2 NCK2
SMC4 NENF CDC16 H2AC6 EIF4EBP1 GRN AMD1 ALOX12B EIF3H HAUS7 COCH FERMT2 FOXG1 FRAT2 USP7 FXYD3 CFLAR FOLH1 GFI1B GTF2H5 GUCY1A2 PTPRC CCL8 IFNA2 ZC2HC1C
CUL1 ADCY1 TRAM2 ARL1 AMH CD86 BDH2 CREBBP ALOX12 BACH1 CPEB1 LAGE3 EXOSC4 ARAP3 STAT5B C19orf53
